SCYL3 knockdown 96h HT29
Homo sapiens, Enrichr library L1000 Kinase and GPCR Perturbations

Set type: genes differentially expressed after knockdown, knockout, mutation or overexpression of the named gene
Resource: https://clue.io/

Up-regulated or higher (300):
RXRB ZXDB DDX4 ADRA1A ASB4 MTSS2 ONECUT2 CES1 SPACA9 SLCO1A2 LRRC23 OSBPL2 FEZF2 FLJ13224 SLC1A4 SPATA6L CDC16 LIG4 SLC25A31 APBB3 GOLGB1 GSC2 DNASE1 F2RL3 C10orf95
PMS2P4 TAPT1 PPIA RBMXL2 OR1A1 CCL25 VPS45 CABP2 CRHR2 KCNV2 ANKMY1 PSMD4 CCT8 MCOLN1 RORB INPP1 MLNR SIRT3 HTR2A PCDHGB5 RPS6KA6 SRPK2 SENP3 TNNI3K PPARA
ING2 ATXN7L1 ATXN3 COPG1 ASB1 MIER2 SETDB1 DNM2 DNAJC28 LOC100130741 TMOD2 STK25 CNOT4 SNTB2 RGS6 DNAJC15 AAK1 GP6 PLSCR2 ZNF24 OR2W1 CCDC70 PLOD3 OCM2 GPR75
LIM2 DENND5B ZNF205-AS1 CHM SLC45A2 UBC RPL41 ZNF749 TBX2 DYRK1A NOS3 ZNF286A ZNF214 HNF1A PCDHGB6 GSN-AS1 SMG7-AS1 SIRT4 TAF7L HIVEP2 TBX1 ZNF778 TRAPPC3 IQSEC2 DLGAP1
IRGC FER1L4 ASIC3 DDIT4 PDE10A P2RX3 ZFPL1 GPR37L1 RBM5 OR7A10 MGAT5 BMP3 NOX3 LDHAL6B SOX1 UNC93A GPR22 CDK13 ZFY TSBP1 CDKL5 DLGAP2 ADCY1 KCND1 CNNM2
CCDC82 LARP7 TRAPPC9 TAAR5 LARGE1 CFAP43 MORC1 GJA9 PCDHGC3 CLDN14 MTRF1 CPVL EYA3 VENTXP1 UBQLN3 RNF146 ADRA1B OR7C1 SLC25A30 NYX SLC2A11 ARMH3 RAB11FIP2 TTC22 LRRN2
ZNF343 HES2 LOC100294145 TNP2 ZNF248 CLUL1 EPB41L5 RAB27B PMAIP1 MAPRE2 SSX3 PKD2L2 PEX5 PLCH1 TUBA8 OR7A17 FBXW11 SLIT3 CLOCK MED20 LOC257152 GPR135 TMEM120B LOC92249 TUBG2
MAGIX TCF20 TAS2R7 EFNB1 SEPTIN4 CNTN1 ATF7IP2 PPP2R5C ZBTB40 TUG1 CACNA1B TTTY2 SGSM3 RAB11FIP3 TDRD3 DLG2 CRYGB PIWIL1 NGDN SEMA3D BSN KNL1 CASS4 REPS1 SLC25A42
COL19A1 RBMY2FP LINC00837 CNKSR2 PREX2 CABYR PDE6H C14orf93 LARP4B C19orf73 ATP8B3 CYP2C19 TRPC6 C2orf42 SH3BP2 GPR68 ATP6AP2 MTNR1A GML LOC157562 GARRE1 RRP8 TACR1 FGD1 CHAT
RBM26 PPARD CYTH2 ZBTB33 MCF2 TDRKH TUBB7P TBR1 PCID2 PRICKLE3 QPCTL PHF24 PIN4 MAP3K7 HUWE1 RNF8 PART1 ATG4B TTC23 CYP7A1 TNR ULK4 KLF12 CFAP44 SOX14
MARK3 LCOR RGS12 NACA BTN2A1 RYR2 RPGRIP1 ASMT ZNF839 ELL CDK5R2 NOL12 TNFRSF4 MSI1 FN3K TRMO ZFYVE9 CYP2R1 SLC5A4 PTENP1 SETD4 P4HA2 HTR7P1 ZNF440 RBM25
PPP2R5A CEP41 ADCY10 RNF6 PRKCG ATP2B3 TTLL5 PNN CCNK GRM7 TMEM156 HS3ST3B1 SYT5 SUV39H2 MCPH1 TAOK2 NALF2 NPAS1 TBC1D22B SIGLEC8 MYLK RPS18 NLRP3 DCAF13 IMPG1

Down-regulated or lower (300):
ACAP1, ACKR5, ACTG1, ACVR1B, ADAM12, ADAM19, ADAM5, ADAMTS13, ADAMTSL2, AGFG2, AGRP, AIMP2, AMOT, ANKRD6, ANXA2, ANXA2P3, AOC4P, APAF1, APBB1, APC2, ARMC6, ARMC8, ARR3, ASTE1, ATF7,
ATG10, ATP6V0A2, AVP, AVPR1B, AVPR2, AZGP1P1, BCL7C, BIRC5, BTF3, C14ORF56, CADM4, CAST, CD300A, CD300C, CD320, CD80, CDC20, CDC45, CEACAM21, CFAP70, CHAF1A, CHRNA10, CIAO1, CIB2, CLCN1,
CLEC4M, CMKLR1, CNPY4, CNTN2, CORO7, CRYGC, CRYGD, CXCR3, CYB561, CYP19A1, CYP1A2, CYP2A7P1, DAB1, DCAKD, DCLRE1B, DCTPP1, DOP1B, DPF3, ECE2, EDDM3A, EFR3B, EIF2AK1, ELAVL2, ELP6, ERAP1,
EXOSC2, EXTL3, F11, FAM110D, FAM124B, FAM20B, FAM66D, FASLG, FBXO22, FGD2, FLJ11292, FLJ11710, FLJ20712, FOXD2, FOXH1, FRMD4B, FUT7, GALR1, GDNF, GFRA2, GGA3, GGTLC2, GINS2, GIT1, GLCE,
GPN2, GPR107, GPR12, GPR45, GPR50, GRM6, GRM8, GSTCD, H1-6, H2AC15, H2BC13, HAUS5, HECW1, HEXA-AS1, HIF1AN, HNF4G, HOXA4, HOXD9, HUNK, HYAL4, HYDIN, ID2B, IFNA10, IFNA6, IKZF4,
IL22, IPO9, ISG20L2, ITPK1, KCNAB3, KCNC2, KCNC4, KCNH4, KCNJ14, KCTD2, KIF18B, KIF20B, KLHL1, KLHL20, KLHL29, KPLCE, KRT19P2, KRT38, KRT84, LBR, LCMT2, LINC00474, LINC02249, LOC100131510, LOC100131825,
LOC100288594, LOC100506571, LOC400084, LOC647070, LPAL2, LRFN4, LYZL6, MAGEB3, MAGEB4, MANBA, MAP3K19, MAPRE3, MASP1, MC3R, MELTF, MRM2, MRPL11, MTHFD2, MTMR1, MTMR8, NACA4P, NCAPH2, NCR2, NEUROD4, NHLH1,
NPAT, NPHP1, NPY2R, NR6A1, NRF1, NUBP2, NUDT7, NUP85, OR1D2, OR1F1, PADI4, PAQR4, PCDHA2, PCDHB1, PCDHGA9, PDX1, PGAM1, PHAF1, PHLDB1, PIGQ, PKDREJ, PLA2G3, PLEKHA2, POLH, POLR2D,
POU3F4, PRAMEF10, PRAMEF11, PRDM11, PRDM9, PRKAA2, PRKACG, PRO2012, PSMC3IP, PTPN9, PVT1, PYGO1, RAD51, RBL1, RECQL4, RGSL1, RHEB, RIF1, RNF2, RPL12, RPL19, RPL21, RPL23A, RPL27, RPL32,
RPL39, RPL3L, RPS15A, RPS19, RPS23, RPS29, RPS4X, RPSA, SCGB1D2, SCIN, SCN10A, SCYL3, SH3GL3, SHPK, SIGLEC6, SIRPB1, SLC12A4, SLC17A1, SLC22A2, SLC25A16, SLC35B1, SLC49A3, SLC5A7, SLC66A3, SLC8A1,
SMG6, SNX4, SP4, SPN, SSTR1, ST3GAL4, SUMO2, SYDE1, SYT12, TBX6, TCL6, TGFBRAP1, TIMM8A, TLL2, TMCO1, TMED7, TMEM121, TMEM127, TMEM212, TMEM62, TMSB10, TNFSF11, TOE1, TOP3A, TRAP1,
TRAV8-3, TRGV5, TRHR, TRPC2, TRPC3, TRPM3, TXNDC9, UBAP2L, USP22, VEGFB, VPS33A, VWA7, WDTC1, WIPI2, WRNIP1, ZFR2, ZIC4, ZNF142, ZNF257, ZNF280B, ZNF35, ZNF613, ZNF639, ZNF696, ZNF710
